Organism: Homo sapiens
Source: Enrichr library LINCS L1000 Chem Pert
Set type: genes differentially expressed after treatment with a drug or compound
Resource: https://clue.io/

Up-regulated or higher (75):
- ACD (ACD shelterin complex subunit and telomerase recruitment factor)
- ATP2A3 (ATPase sarcoplasmic/endoplasmic reticulum Ca2+ transporting 3)
- BEX4 (brain expressed X-linked 4)
- BIRC3 (baculoviral IAP repeat containing 3)
- BMP8A (bone morphogenetic protein 8a)
- BNIP3 (BCL2 interacting protein 3)
- CALU (calumenin)
- CAPG (capping actin protein, gelsolin like)
- CAPN10 (calpain 10)
- CASKIN2 (CASK interacting protein 2)
- CCKAR (cholecystokinin A receptor)
- CD3E (CD3 epsilon subunit of T-cell receptor complex)
- CD84 (CD84 molecule)
- CEP76 (centrosomal protein 76)
- CLEC4A (C-type lectin domain family 4 member A)
- CLIP1 (CAP-Gly domain containing linker protein 1)
- CMAS (cytidine monophosphate N-acetylneuraminic acid synthetase)
- COL4A3 (collagen type IV alpha 3 chain)
- COPS7B (COP9 signalosome subunit 7B)
- COX7A2 (cytochrome c oxidase subunit 7A2)
- COX7B (cytochrome c oxidase subunit 7B)
- CRBN (cereblon)
- CRISP1 (cysteine rich secretory protein 1)
- CSF3R (colony stimulating factor 3 receptor)
- CXCR5 (C-X-C motif chemokine receptor 5)
- CYP2E1 (cytochrome P450 family 2 subfamily E member 1)
- DNMT1 (DNA methyltransferase 1)
- DPT (dermatopontin)
- ETS1 (ETS proto-oncogene 1, transcription factor)
- FAM234B (family with sequence similarity 234 member B)
- FGF14 (fibroblast growth factor 14)
- FZD9 (frizzled class receptor 9)
- GAPDH (glyceraldehyde-3-phosphate dehydrogenase)
- GRIN1 (glutamate ionotropic receptor NMDA type subunit 1)
- GRK6 (G protein-coupled receptor kinase 6)
- HBS1L (HBS1 like translational GTPase)
- HMOX1 (heme oxygenase 1)
- HTR2C (5-hydroxytryptamine receptor 2C)
- HUNK (hormonally up-regulated Neu-associated kinase)
- IGF2R (insulin like growth factor 2 receptor)
- IGFBP1 (insulin like growth factor binding protein 1)
- IL22RA1 (interleukin 22 receptor subunit alpha 1)
- IL27RA (interleukin 27 receptor subunit alpha)
- ITSN1 (intersectin 1)
- KCNA2 (potassium voltage-gated channel subfamily A member 2)
- KCNK5 (potassium two pore domain channel subfamily K member 5)
- KDM3A (lysine demethylase 3A)
- KLHL9 (kelch like family member 9)
- KLK13 (kallikrein related peptidase 13)
- KRT31 (keratin 31)
- L1CAM (L1 cell adhesion molecule)
- LOX (lysyl oxidase)
- LPAR2 (lysophosphatidic acid receptor 2)
- MRM1 (mitochondrial rRNA methyltransferase 1)
- NAV2 (neuron navigator 2)
- NR3C1 (nuclear receptor subfamily 3 group C member 1)
- NR4A3 (nuclear receptor subfamily 4 group A member 3)
- PCNA (proliferating cell nuclear antigen)
- PDE4DIP (phosphodiesterase 4D interacting protein)
- PGAM1 (phosphoglycerate mutase 1)
- PNLIPRP2 (pancreatic lipase related protein 2 (gene/pseudogene))
- PPIA (peptidylprolyl isomerase A)
- PRR14 (proline rich 14)
- PTPN2 (protein tyrosine phosphatase non-receptor type 2)
- RABEPK (Rab9 effector protein with kelch motifs)
- RPAIN (RPA interacting protein)
- SYNRG (synergin gamma)
- TCF12 (transcription factor 12)
- TJAP1 (tight junction associated protein 1)
- TM4SF1 (transmembrane 4 L six family member 1)
- TRPM3 (transient receptor potential cation channel subfamily M member 3)
- XIST (X inactive specific transcript)
- ZSCAN5A (zinc finger and SCAN domain containing 5A)
- ZWILCH (zwilch kinetochore protein)
- ZWINT (ZW10 interacting kinetochore protein)

Down-regulated or lower (68):
- ACTL8 (actin like 8)
- ACYP2 (acylphosphatase 2)
- ADAMTS2 (ADAM metallopeptidase with thrombospondin type 1 motif 2)
- AHNAK (AHNAK nucleoprotein)
- AMZ2 (archaelysin family metallopeptidase 2)
- ANO10 (anoctamin 10)
- AP1M2 (adaptor related protein complex 1 subunit mu 2)
- APC2 (APC regulator of Wnt signaling pathway 2)
- APOO (apolipoprotein O)
- AQP1 (aquaporin 1 (Colton blood group))
- ARFRP1 (ARF related protein 1)
- ATP5F1C (ATP synthase F1 subunit gamma)
- ATXN7L1 (ataxin 7 like 1)
- AZI2 (5-azacytidine induced 2)
- B3GALT1 (beta-1,3-galactosyltransferase 1)
- BABAM2 (BRISC and BRCA1 A complex member 2)
- BAIAP2 (BAR/IMD domain containing adaptor protein 2)
- BCAT1 (branched chain amino acid transaminase 1)
- BCLAF1 (BCL2 associated transcription factor 1)
- BLOC1S1 (biogenesis of lysosomal organelles complex 1 subunit 1)
- BSPRY (B-box and SPRY domain containing)
- BTC (betacellulin)
- CACNA1I (calcium voltage-gated channel subunit alpha1 I)
- CACNB1 (calcium voltage-gated channel auxiliary subunit beta 1)
- CAMK2A (calcium/calmodulin dependent protein kinase II alpha)
- CD84 (CD84 molecule)
- CHD8 (chromodomain helicase DNA binding protein 8)
- CHI3L1 (chitinase 3 like 1)
- CHMP1B (charged multivesicular body protein 1B)
- CLDN7 (claudin 7)
- COX15 (cytochrome c oxidase assembly factor COX15)
- CPNE6 (copine 6)
- CRYZL1 (crystallin zeta like 1)
- CSNK1G1 (casein kinase 1 gamma 1)
- CYLD (CYLD lysine 63 deubiquitinase)
- DEPDC5 (DEP domain containing 5, GATOR1 subcomplex subunit)
- DNAJC4 (DnaJ heat shock protein family (Hsp40) member C4)
- DRAM1 (DNA damage regulated autophagy modulator 1)
- EED (embryonic ectoderm development)
- EIF3M (eukaryotic translation initiation factor 3 subunit M)
- EPB41L2 (erythrocyte membrane protein band 4.1 like 2)
- ETS2 (ETS proto-oncogene 2, transcription factor)
- FAM131B (family with sequence similarity 131 member B)
- FKBP4 (FKBP prolyl isomerase 4)
- FN1 (fibronectin 1)
- FNBP1 (formin binding protein 1)
- GABRR2 (gamma-aminobutyric acid type A receptor subunit rho2)
- GFI1B (growth factor independent 1B transcriptional repressor)
- GNL3L (G protein nucleolar 3 like)
- GNPDA1 (glucosamine-6-phosphate deaminase 1)
- HCN2 (hyperpolarization activated cyclic nucleotide gated potassium and sodium channel 2)
- HEATR1 (HEAT repeat containing 1)
- HESX1 (HESX homeobox 1)
- HLA-DMA (major histocompatibility complex, class II, DM alpha)
- KLHL21 (kelch like family member 21)
- LAMA3 (laminin subunit alpha 3)
- MELK (maternal embryonic leucine zipper kinase)
- NRAS (NRAS proto-oncogene, GTPase)
- PAX8 (paired box 8)
- RECK (reversion inducing cysteine rich protein with kazal motifs)
- SESN1 (sestrin 1)
- SH3BP5 (SH3 domain binding protein 5)
- SLC11A2 (solute carrier family 11 member 2)
- SMARCA4 (SWI/SNF related BAF chromatin remodeling complex subunit ATPase 4)
- SNHG20 (small nucleolar RNA host gene 20)
- SOX4 (SRY-box transcription factor 4)
- UBE2J1 (ubiquitin conjugating enzyme E2 J1)
- UBE3C (ubiquitin protein ligase E3C)

Set: CPC006 HCC15 6H-pp-110-22.2
